# Rna-Seq Tregs GSE151536 1

Organism: Homo sapiens
Source: Enrichr library RNAseq Automatic GEO Signatures Human
Set type: genes differentially expressed between conditions of a GEO RNA-seq study

Up-regulated or higher (250):
TAF15 RP11-435I10.4 MRPL21 PNP CHMP5 CDK1 SS18L2 ABC7-42404400C24.1 H2AZ1 IGHG3 CTD-2318O12.1 ARPC1A ERICH6B RPS18 KIF19 C16orf86 ANAPC11 DCK SIX5 AC013264.1 TNFSF12-TNFSF13 RP11-474G23.1 MRPS21 CDC6 MT2A
RP4-730K3.3 FERP1 APEH MYL12A KIF2C ANKRD20A4P AFAP1L2 UXT SNRPD2 ACAA2 RUMY4 H2AZ2 MCF2 GINS2 PTPN3 RP11-327P2.7 SLC36A2 GSG1L AUNIP RP4-657E11.10 ANKRD53 TTLL1 HMGN2 RP11-552F3.12 POLR2G
SNRPF LAMTOR4 NDUFS4 GSN ARHGDIB RECQL5 PCK2 ELP5 TRIM74 PHB1 RP11-529K1.3 TRAJ12 AL049829.1 CDK5 IL5 ITGAE C5orf34 PLK1 ACOT2 RBBP7 AC006486.9 FAM174A PLP2 PSRC1 DHRS4L1
DTYMK DIRAS1 DNPH1 POLR3K RP11-697E2.6 RP11-123K3.4 RPL7AP10 NEK10 ACAD9 STRA13 DCPS RP11-22B23.2 NUDT1 ATP5MC3 HINT2 ACSL6 AC090094.1 PRELID1 SELENOW DHRS4 TEDC1 POF1B CDK3 RHBDL3 TPX2
THA1P RP11-212D19.4 TIMM21 CDKN2C FAM156B NFYB KCP BIRC5 COL27A1 CDC20 TUBG1 NAPSB SYT17 RPS10-NUDT3 ERH PPIH GNGT2 RP11-512M8.5 RAD51 NSUN5 AC068533.7 PRKAR1B RBX1 AC004076.7 KIF20A
SNRNP25 ZNF442 DHRS4L2 CCNB1 RLN2 AURKA BANK1 RP11-146B14.1 CKAP2L RRM2 AC000078.5 IFI27L1 EIPR1 RPL36AL UNC13A RTCB LRRC27 CKS2 ALYREF MPV17 ATP8B4 MIR9-1HG CCNB2 SIM2 SNRPE
POC1A DRC12 AC004057.1 OSGEPL1 EIF3C FUNDC1 CDCA2 EFCAB3 NDUFS5 FMC1 BST2 RHCE PALM3 HJURP CTLA4 RP5-966M1.6 RBM14-RBM4 CCER2 RPL39L CDCA4 BCAR3 KPNA2 BTBD8 CALM2 AC002985.3
PYCARD FAHD2B TRBV20-1 PSMA5 H2BC8 RAN RGS13 TUBA1B LAMTOR5 TTK CCDC3 MAGED4 PRPF31 TMC4 CHCHD2 ACOXL ACYP1 ELOC RPL14 AC063976.7 TRAV24 CASTOR1 AC008522.1 ZRSR2P1 DGUOK
CENPA ABHD14A-ACY1 LINC00933 HMGB2 MAGOH ADGRB2 ANAPC15 PARK7 MAD2L1 CCDC15 CDC25A DYNC2I2 KIF4A SACK1D SEM1 RPSAP41 PMS2P1 MSH5-SAPCD1 ETFB GRAP2 UBE2L6 FXYD3 IL10 UBE2C HNRNPD
ENO1P1 CFB EPOR DCTN3 GSTZ1 CDK4 TVP23C-CDRT4 HIKESHI RPS12 C13orf42 OVOS2P MRPL17 EIF4A3 ACOT1 ODF2 PCDHA10 SPRTN KIF11 H4C14 RP11-80H5.5 SPA17 LURAP1 CTD-2116N17.1 TMEM169 SCML2

Down-regulated or lower (250):
ENO1P4, ZNF625-ZNF20, RNF103-CHMP3, WDR97, ARL2-SNX15, CNR2, CARD10, TRAJ38, FGF2, ULK1, ALOX12, RP11-192H23.4, C8orf34, GPATCH8, ABCA17P, BEND6, SPACA4, HECTD2, FOXP2, TBKBP1, HEATR4, SOS2, BRWD1, ZNF506, HERC2P5,
RASEF, PRRT1, TSPAN4, NUDT16L2P, LAMB1, AC073063.10, FN1, TUBG1P, SLC37A2, GTF2H2C, CEBPA, MTND5P10, PLA2G4B, SDS, BTN2A2, TCEAL9, ZNF264, NMUR1, CTD-2135J3.4, GNAO1, LY75-CD302, NR1D1, SMIM11B, TBX1, RP11-73M18.2,
CTC-487M23.8, IGHV3-23, MMP21, LLNLR-304A6.2, INHBA, ZNF267, CPN2, RAB31, H3C6, RP11-480I12.9, MSANTD2, SLC22A1, SOCS6, MECP2, H4C15, C2orf66, DBH, CDH6, NLRP6, COL1A1, ANKRD30BL, RP11-364L4.1, GRAP, PDK1, ACTC1,
TEKT4P2, COL6A4P2, ANPEP, DHFRP1, ANKRD20A3P, FCF1P2, NFAT5, ZNF484, RP11-583F2.1, UBR2, AP000866.1, FOXA3, RP11-577H5.5, WNT4, HOXB13, TTC19, HLA-J, SLC2A5, CD300LD, IGBP1P1, RARA, MBNL2, STBD1, AL589743.1, AC213203.1,
DENND4A, CRLS1, E2F5, ABHD1, KCNE1, GRIP1, RP11-266L9.6, NEGR1, TPBG, PRICKLE1, GPR83, ATP6V0D2, PEX11G, PRKY, TINCR, GNG12, TRPM4, FBXO17, DNALI1, WFDC3, PRKXP1, AK4, FBRSL1, FZD4, APC,
ZXDB, GPR135, MXI1, NECTIN1, COL3A1, ASAP3, KNDC1, AC006538.4, SLC6A8, SHF, AL513122.2, MGA, SPTBN4, CDHR5, RP1-272E8.1, ALDH1A1, ASCL2, NDUFC2-KCTD14, SERPINE3, LAMC1, RESF1, TMED7-TICAM2, TMEM127, ESPNL, TLR6,
WNT8B, HCN2, SPATA31G1, ZFP36L2, HHAT, N4BP2L1, SLC19A2, CTD-2370N5.3, OLA1P3, CPLX3, STYK1, GARRE1, MAP1A, C2CD4A, MEST, RP11-145E5.5, EXPH5, TSPYL3, LRTM3, BBC3, ST6GALNAC2, CLBA1, ZMAT3, CBX3P2, RAMP1,
MYH6, WDR72, NFIA, ZNF224, ZNF783, AC010970.2, FXYD1, RAB38, RAB40B, IDI2, TIGD5, RBM27, CEP170B, RIMBP3B, RP11-20I23.3, ERCC6L2, TRPS1, ADCY6, NHS, PNRC1, SMAD9, RPS15AP25, DPYSL5, FTH1P16, ALMS1,
CALHM5, AXIN2, COX5BP1, KAZN, SLITRK5, CDRT4, TRAJ4, SLC60A2, CTD-2192J16.22, DCUN1D2, GSTO2, PPP4R3A, RAB11FIP1P1, DNAI4, TEAD2, GEMIN8P4, RP11-507K12.1, MMP24OS, MTCL1, LA16C-306E5.2, FSCN3, RP4-669P10.19, ACRV1, MUC20, RNF24,
ART3, PROSER2, RP11-385D13.1, PPT2-EGFL8, PRICKLE4, CH17-431G21.1, CIITA, SPARC, JMY, TP53TG5, CFAP44, NTN1, SLC2A3, ZNF230, DPF3, IDO2, SERINC5, BOK, GNRHR2, LDB3, NKPD1, GPNMB, PPM1E, PTPN12, TRIM7

Study: GSE151536
